SYK druginhibition human GSE43510 sample 2062
Homo sapiens, Enrichr library Gene Perturbations from GEO

Study: GSE43510
Set type: genes differentially expressed after knockdown, knockout, mutation or overexpression of the named gene
Resource: http://www.ncbi.nlm.nih.gov/geo/

Up-regulated or higher (321):
AACS, AASS, ABCB1, ACSS1, ACVR2A, ADA2, ADTRP, AKR1C3, ALDH6A1, ALDH8A1, AMPD1, ANKRA2, ANKRD13C-DT, ANKRD30BL, ANKRD6, ANKRD7, AOC3, APOBEC3B, APP, ARHGAP15, ARHGAP5, ARHGEF6, ARL9, ARRDC3, ATL1,
ATP8B1, BASP1, BAZ2B, BBS12, BCAR4, BCHE, BCR, BIRC3, C12orf42, C3orf70, C5, C6orf52, CABLES1, CARF, CASP1, CBLB, CBY1, CCDC112, CCDC62, CCDC68, CCNB2, CCR7, CD1D, CD9, CDC25B,
CDKL3, CEMIP2, CEP126, CERK, CFAP70, CHMP4C, CHST2, CLEC2B, CLK1, CLMN, CLTRN, CMTM6, CMTM7, CNFN, CNN3, COL9A3, COX20, CPLX1, CPNE2, CRNDE, CRYM, CSRP2, CTBP2, CXCR4, CXXC4,
CYFIP1, CYS1, DCAF12, DCAF4L1, DHRS2, DISP1, DLX2, DMD, DMXL2, DOK7, DRC9, DSE, DTX3L, EFNB2, EGFEM1P, ELAVL2, ELK3, ELOVL6, EPS8, ERBB4, ERO1B, ERRFI1, FAAH2, FAM169A, FAM209A,
FAM3B, FCHO2, FKBP1B, FNBP1L, FNIP2, FYTTD1, FZD2, GADD45A, GALNT3, GCHFR, GKAP1, GNG11, GOLM1, GORASP1, GP6, GPBP1, GPR155, GPR171, GPSM2, GRAMD1C, GRAMD4, GRP, GSAP, GSDME, GSE1,
GVINP1, H1-10, H1-2, H2AC6, H2AC8, H2AJ, H2BC11, H2BC12, H2BC21, H2BC5, H2BC8, H2BC9, HCG27, HENMT1, HEPACAM2, HES1, HMMR, HOMER2, HPGD, HRK, HSD17B6, HSH2D, HSPA1A, ID2, ID4,
IDH1-AS1, IDI2-AS1, IFI6, IFIT5, IL10RA, IL10RB, INSM1, IRF2BPL, IRS2, ITGA6, ITGAM, IZUMO4, JMY, KANK2, KANSL1L, KATNAL2, KDM7A, KIF4A, KIFBP, KLHDC9, KLHL24, KRCC1, LDLRAD4, LGALS1, LHPP,
LINC00324, LRP11, LRRC17, LRRK2, LSMEM1, LXN, MAD1L1, MAGEF1, MAP7D2, MEIG1, METRNL, MGARP, MME, MNDA, MT-ND5, MT2A, MUC20, N4BP3, NANOS1, NDST3, NINJ1, NINL, NLRC5, NMNAT1, NMRK1,
NMT2, NOD2, NPHP3, NRTN, NUAK2, NXN, OGA, OPN3, OPTN, OR2B6, P2RY14, PAN2, PCGF5, PCMTD2, PCTP, PDE3B, PGAP1, PHEX, PHLDA2, PHYH, PLAAT4, PLAC8, PLEKHA1, PLEKHA8P1, PLEKHG1,
PLSCR4, PLXNB2, PLXND1, PNMA1, POLI, PON2, POU4F1, PRDM7, PRKD2, PTPRE, PYCARD, RAB26, RAPGEF2, RASSF4, RBM38, RBM43, RCBTB2, RCSD1, RFLNB, RGS1, RGS2, RMI2, RORA, RTL8C, RTP4,
S100A11, SAMD13, SANBR, SAT1, SATB2, SCARNA2, SEC24B-AS1, SERPINB5, SERPINF1, SERPINI1, SLC18B1, SLC22A15, SLFN11, SLIRP-OT1, SMAD7, SMIM3, SMPD3, SNN, SORBS2, SPA17, STAP1, SUSD3, SYCP1, SYCP2L, TAF7L,
TBC1D9, TCFL5, TECPR2, TENT4A, TENT5C, TET1, TEX47, THEMIS2, TIAM2, TLL1, TMEM107, TMEM116, TMEM71, TMX4, TNFRSF11A, TP53INP1, TPTE, TRIM22, TRIM66, TRPC1, TSC22D3, TSHR, TTC21A, TTC32, TTLL1,
TUBA1A, UBAC2-AS1, UMODL1, VIM, VPS37B, WIF1, YES1, YPEL1, ZBED8, ZBTB18, ZC3H6, ZMYM1, ZNF177, ZNF318, ZNF337, ZNF514, ZNF521, ZNF596, ZNF627, ZNF681, ZNF711

Down-regulated or lower (279):
RNF144B, IL12A, BCL6, MTHFD1L, ABRACL, GUCA1A, CD40, GAS2, SEC24D, METTL1, CPNE5, RRP9, LBX1, TLR10, SEC62, JCHAIN, RGS16, SETBP1, SLC38A5, NLE1, GCNT2, TNFAIP3, DHX37, CREM, PDZRN4,
FAM167A-AS1, HDAC9, SHOC2, FBXL6, MPEG1, MTHFD2, NR1H2, CCNE2, BYSL, TLE1, UBXN8, RGCC, TMEM255A, SEMA4D, PDLIM3, LAPTM5, BATF, IRAG2, MIR3667HG, AKAP19, CLPTM1L, GP1BB, CD22, RAB34, GASK1B,
PRKAR2B, TFEC, EAF2, TSR1, ZNF628, RPL12, WNT7B, CD1C, PRR3, RELB, RRS1, SLA, TUT7, NEK6, SIGMAR1, FAM81A, DUSP5, SIX2, FRK, CLCN4, CCDC86, RRP15, SLAMF6, BID, GMDS,
CSF2RB, NAPSA, SEL1L3, ZNF385B, ZNRD2, AP1S3, FJX1, DSCC1, PYGO1, HS3ST3A1, HLA-DRB1, HHEX, ITGA4, DHRS11, HPDL, CD48, TLR7, RHEX, CALML4, PIR, KLF10, UTP14A, UBE2M, SPCS3, PPP3CC,
TMEM177, PTPN6, NAPSB, TNF, CYB561A3, LOXL2, JAML, LYPLA2, TUBG1, FUT8, LINC02909, WWC3, P2RY8, SGPP2, EIF2AK3, TGFB1, BCL2A1, KLF2, BCL2, RRP7A, MRPS12, MYO1G, PSMA5, SNORD50A, CECR7,
DLEU1, CA2, SNHG15, PCDHB18P, PHF19, HLA-DRB6, HERPUD1, STRBP, MGLL, EVI2B, TMC8, ZPBP2, MYBBP1A, SULF2, EGR3, SWAP70, TMCC3, TERT, SLC16A6, FBP1, UTP25, GPATCH11, MIR29C, MYL2, IKZF3,
SLC15A4, ICAM2, SH3BP5, TICAM1, C12orf75, UBE2J1, PLK3, MAP3K8, PTPN2, PDZD2, PNMA8A, PHACTR1, QPCTL, KMO, MFSD2A, UNC13C, SMIM14, ERF, TCF15, MIR155HG, TNFRSF17, SLX9, GALNT2, LRRK1, LIPG,
MYO1E, OR7E12P, HLA-DOB, DUSP2, CD83, ZBTB32, GPM6A, ADGRD1, SYBU, RILPL2, TIMM10, RAP1A, PRKCD, CCM2, RPL37A, RHOQ, IPO4, MPV17L2, CCL4, TMEM33, PNOC, CENPB, EGR1, SEMA4A, PSAT1,
FHIT, DEPTOR, BACH2, MRTO4, MS4A1, ASS1, CAV1, RPL7, PAK1IP1, GRAP, TMEM150A, STEAP1, MAFF, NFKBID, LRP8, XYLT1, NLN, STK17B, GLYATL2, TNS3, GCSAM, SELL, KCNN3, ZNF814, BCAR3,
CPEB4, RALGPS2, BTBD19, EGR2, SGIP1, RRAS2, DMRT2, AICDA, EVI2A, PELI1, ZNF296, TASL, FUOM, LTA, PTPRCAP, WDR77, SNHG12, SERPIND1, POU5F1P4, ABCA6, NFKBIE, TMEM138, ENDOD1, TUBA3C, PYCR1,
PLEK, BLNK, SYNGR2, FCRLA, PPIF, GNPDA1, AIM2, NOP16, TMEM200A, FCMR, ADM, SRM, CLECL1, JMJD4, SNORD81, RGS13, IFNLR1, TOX, CCDC110, MMD, JAZF1, ICAM1, SDF2L1, ZNF749, LYPD6B,
KBTBD8, ITGAL, SRMS, CLEC2D
